# MGS133 Human prim myoblast diff v undiff PMID 15336692

Organism: Homo sapiens
Source: Enrichr library SysMyo Muscle Gene Sets
Set type: genes differentially expressed in disease samples or models against controls
Resource: http://sys-myo.rhcloud.com/

Up-regulated or higher (57):
- KCNE5 (potassium voltage-gated channel subfamily E regulatory subunit 5)
- KIF5B (kinesin family member 5B)
- PDLIM3 (PDZ and LIM domain 3)
- GCH1 (GTP cyclohydrolase 1)
- YAF2 (YY1 associated factor 2)
- COL3A1 (collagen type III alpha 1 chain)
- P2RX6 (purinergic receptor P2X 6)
- FER1L4 (fer-1 like family member 4 (pseudogene))
- SPTBN1 (spectrin beta, non-erythrocytic 1)
- CEMIP (cell migration inducing hyaluronidase 1)
- RTN4 (reticulon 4)
- TNNT3 (troponin T3, fast skeletal type)
- CLDN11 (claudin 11)
- DEFB103A (defensin beta 103A)
- ITGA7 (integrin subunit alpha 7)
- CYBRD1 (cytochrome b reductase 1)
- SYCP1 (synaptonemal complex protein 1)
- CYP1B1 (cytochrome P450 family 1 subfamily B member 1)
- ACTA1 (actin alpha 1, skeletal muscle)
- MYL6B (myosin light chain 6B)
- CARD9 (caspase recruitment domain family member 9)
- SNHG32 (small nucleolar RNA host gene 32)
- ANKRD1 (ankyrin repeat domain 1)
- MSMO1 (methylsterol monooxygenase 1)
- MYBPH (myosin binding protein H)
- ATP2A2 (ATPase sarcoplasmic/endoplasmic reticulum Ca2+ transporting 2)
- DRP2MYLPF
- SECTM1 (secreted and transmembrane 1)
- AKR1C1 (aldo-keto reductase family 1 member C1)
- GNAO1 (G protein subunit alpha o1)
- PPP1R12A (protein phosphatase 1 regulatory subunit 12A)
- SETD7 (SET domain containing 7, histone lysine methyltransferase)
- DEFB103B (defensin beta 103B)
- SERPINF1 (serpin family F member 1)
- MYL4 (myosin light chain 4)
- NOS1 (nitric oxide synthase 1)
- CACNG1 (calcium voltage-gated channel auxiliary subunit gamma 1)
- CLEC3B (C-type lectin domain family 3 member B)
- AK1 (adenylate kinase 1)
- SOD3 (superoxide dismutase 3)
- CASQ2 (calsequestrin 2)
- CFD (complement factor D)
- TNNT1 (troponin T1, slow skeletal type)
- SCRG1 (stimulator of chondrogenesis 1)
- TNNC1 (troponin C1, slow skeletal and cardiac type)
- TRDN (triadin)
- RBFOX1 (RNA binding fox-1 homolog 1)
- F13A1 (coagulation factor XIII A chain)
- ARL4C (ARF like GTPase 4C)
- MYOZ2 (myozenin 2)
- HSPB3 (heat shock protein family B (small) member 3)
- NAPG (NSF attachment protein gamma)
- EFEMP1 (EGF-like fibulin extracellular matrix protein 1)
- HMGCS1 (3-hydroxy-3-methylglutaryl-CoA synthase 1)
- TNNT2 (troponin T2, cardiac type)
- HSPA13 (heat shock protein family A (Hsp70) member 13)
- CREG1 (cellular repressor of E1A stimulated genes 1)

Study: PMID:15336692
